AD-55-HH69_0.01uM
Homo sapiens, Harmonizome dataset NIBR DRUG-seq U2OS MoA Box Gene Expression Profiles

Dose=0.01uM, 1,2-Ethanedione, 1,2-bis(2-chlorophenyl)-, Carboxylesterase Inhibitors targeting CES1, CES2, CES3, CES1P1, CES5A (Novartis, 89076)

Link: https://pubchem.ncbi.nlm.nih.gov/compound/89076
Set type: drug perturbation
Association: gene-drug perturbation associations by differential expression of gene following drug perturbation
Measurement: gene expression by RNA-seq

Increased expression (37):
- RPS14 (ribosomal protein S14)
- RPL30 (ribosomal protein L30)
- LGALS1 (galectin 1)
- UBC (ubiquitin C)
- RPL18A (ribosomal protein L18a)
- RPS5 (ribosomal protein S5)
- C19orf33 (chromosome 19 open reading frame 33)
- UQCR11 (ubiquinol-cytochrome c reductase, complex III subunit XI)
- S100A6 (S100 calcium binding protein A6)
- NDUFB7 (NADH:ubiquinone oxidoreductase subunit B7)
- RPS3 (ribosomal protein S3)
- PHPT1 (phosphohistidine phosphatase 1)
- RPS19 (ribosomal protein S19)
- NDUFA11 (NADH:ubiquinone oxidoreductase subunit A11)
- ZNRD2 (zinc ribbon domain containing 2)
- PSMB6 (proteasome 20S subunit beta 6)
- FAU (FAU ubiquitin like and ribosomal protein S30 fusion)
- C12orf57 (chromosome 12 open reading frame 57)
- CISD3 (CDGSH iron sulfur domain 3)
- NDUFA13 (NADH:ubiquinone oxidoreductase subunit A13)
- LSM7 (LSM7 homolog, U6 small nuclear RNA and mRNA degradation associated)
- LAMTOR4 (late endosomal/lysosomal adaptor, MAPK and MTOR activator 4)
- RPL37A (ribosomal protein L37a)
- UPP1 (uridine phosphorylase 1)
- RPS9 (ribosomal protein S9)
- RPL36 (ribosomal protein L36)
- TMEM219 (transmembrane protein 219)
- RPL18 (ribosomal protein L18)
- RPL28 (ribosomal protein L28)
- COX5B (cytochrome c oxidase subunit 5B)
- RPL13A (ribosomal protein L13a)
- ECI1 (enoyl-CoA delta isomerase 1)
- UBB (ubiquitin B)
- MRPL41 (mitochondrial ribosomal protein L41)
- COX8A (cytochrome c oxidase subunit 8A)
- RPL35 (ribosomal protein L35)
- SNU13 (small nuclear ribonucleoprotein 13)

Decreased expression (2):
NFKBIA, CTTNBP2NL
